BRD-A18328003_GDC-0980_A375_24_h_0.37_um
Homo sapiens, Harmonizome dataset LINCS L1000 CMAP Signatures of Differentially Expressed Genes for Small Molecules

Set type: small molecule perturbation
Association: gene-small molecule associations by differential expression of gene following small molecule perturbation
Measurement: gene expression by L1000 assay

Increased expression (126):
- 1060P11.3
- AHNAK2 (AHNAK nucleoprotein 2)
- ALDH2 (aldehyde dehydrogenase 2 family member)
- ANXA1 (annexin A1)
- ANXA4 (annexin A4)
- APOD (apolipoprotein D)
- ATM (ATM serine/threonine kinase)
- ATP5MC2 (ATP synthase membrane subunit c locus 2)
- BTF3 (basic transcription factor 3)
- C1S (complement C1s)
- C3 (complement C3)
- CAMLG (calcium modulating ligand)
- CAV1 (caveolin 1)
- CCL20 (C-C motif chemokine ligand 20)
- CCNB1IP1 (cyclin B1 interacting protein 1)
- CCNG1 (cyclin G1)
- CD55 (CD55 molecule (Cromer blood group))
- CEP57 (centrosomal protein 57)
- CFB (complement factor B)
- CFH (complement factor H)
- CSNK2A2 (casein kinase 2 alpha 2)
- CTSK (cathepsin K)
- DARS1 (aspartyl-tRNA synthetase 1)
- DCN (decorin)
- DMAC2L (distal membrane arm assembly component 2 like)
- EEF1B2 (eukaryotic translation elongation factor 1 beta 2)
- EEF1D (eukaryotic translation elongation factor 1 delta)
- EHBP1 (EH domain binding protein 1)
- EIF2D (eukaryotic translation initiation factor 2D)
- EIF2S3 (eukaryotic translation initiation factor 2 subunit gamma)
- EIF3E (eukaryotic translation initiation factor 3 subunit E)
- EIF3F (eukaryotic translation initiation factor 3 subunit F)
- EIF3G (eukaryotic translation initiation factor 3 subunit G)
- EIF3H (eukaryotic translation initiation factor 3 subunit H)
- EIF3M (eukaryotic translation initiation factor 3 subunit M)
- EIF4B (eukaryotic translation initiation factor 4B)
- EMP1 (epithelial membrane protein 1)
- EPS8 (EGFR pathway substrate 8, signaling adaptor)
- ERBB3 (erb-b2 receptor tyrosine kinase 3)
- ERGIC3 (ERGIC and golgi 3)
- ESD (esterase D)
- FAR2 (fatty acyl-CoA reductase 2)
- FXR1 (FMR1 autosomal homolog 1)
- GSDMB (gasdermin B)
- H2AC6 (H2A clustered histone 6)
- HDAC9 (histone deacetylase 9)
- HLA-DPA1 (major histocompatibility complex, class II, DP alpha 1)
- HLA-DRA (major histocompatibility complex, class II, DR alpha)
- HMGA2 (high mobility group AT-hook 2)
- IFI6 (interferon alpha inducible protein 6)
- IGBP1 (immunoglobulin binding protein 1)
- IMPDH2 (inosine monophosphate dehydrogenase 2)
- IPO7 (importin 7)
- IRS2 (insulin receptor substrate 2)
- ITGA6 (integrin subunit alpha 6)
- ITM2A (integral membrane protein 2A)
- ITPRID2 (ITPR interacting domain containing 2)
- KDSR (3-ketodihydrosphingosine reductase)
- KIAA0753 (KIAA0753)
- LAMC2 (laminin subunit gamma 2)
- LETMD1 (LETM1 domain containing 1)
- LGALS3BP (galectin 3 binding protein)
- LRPPRC (leucine rich pentatricopeptide repeat containing)
- LTA4H (leukotriene A4 hydrolase)
- MAB21L1 (mab-21 like 1)
- MAFF (MAF bZIP transcription factor F)
- MANSC1 (MANSC domain containing 1)
- MET (MET proto-oncogene, receptor tyrosine kinase)
- MINDY1 (MINDY lysine 48 deubiquitinase 1)
- MOAP1 (modulator of apoptosis 1)
- MTMR11 (myotubularin related protein 11)
- MX2 (MX dynamin like GTPase 2)
- MYO5C (myosin VC)
- NAP1L1 (nucleosome assembly protein 1 like 1)
- NBR1 (NBR1 autophagy cargo receptor)
- NEAT1 (nuclear paraspeckle assembly transcript 1)
- NET1 (neuroepithelial cell transforming 1)
- NONO (non-POU domain containing octamer binding)
- NOP53 (NOP53 ribosome biogenesis factor)
- NPDC1 (neural proliferation, differentiation and control 1)
- NPM1 (nucleophosmin 1)
- NRN1 (neuritin 1)
- NT5E (5'-nucleotidase ecto)
- OAS1 (2'-5'-oligoadenylate synthetase 1)
- OGT (O-linked N-acetylglucosamine (GlcNAc) transferase)
- OPHN1 (oligophrenin 1)
- PABPC4 (poly(A) binding protein cytoplasmic 4)
- PLCB4 (phospholipase C beta 4)
- POLR1D (RNA polymerase I and III subunit D)
- PRAME (PRAME nuclear receptor transcriptional regulator)
- QARS
- RFNG (RFNG O-fucosylpeptide 3-beta-N-acetylglucosaminyltransferase)
- RGS5 (regulator of G protein signaling 5)
- RNASE4 (ribonuclease A family member 4)
- RPL13 (ribosomal protein L13)
- RPL15 (ribosomal protein L15)
- RPL22 (ribosomal protein L22)
- RPL28 (ribosomal protein L28)
- RPL31 (ribosomal protein L31)
- RPL36 (ribosomal protein L36)
- RPS17 (ribosomal protein S17)
- RPS25 (ribosomal protein S25)
- RSL1D1 (ribosomal L1 domain containing 1)
- SEMA3C (semaphorin 3C)
- SERPINF1 (serpin family F member 1)
- SLC25A6 (solute carrier family 25 member 6)
- SLC6A15 (solute carrier family 6 member 15)
- SNHG32 (small nucleolar RNA host gene 32)
- SOD2 (superoxide dismutase 2)
- SSPN (sarcospan)
- STX1A (syntaxin 1A)
- SULT1C2 (sulfotransferase family 1C member 2)
- SVIL (supervillin)
- TFPI2 (tissue factor pathway inhibitor 2)
- TGFB1I1 (transforming growth factor beta 1 induced transcript 1)
- THBS2 (thrombospondin 2)
- THBS4 (thrombospondin 4)
- TM4SF1 (transmembrane 4 L six family member 1)
- TMC5 (transmembrane channel like 5)
- TOX3 (TOX high mobility group box family member 3)
- TP53 (tumor protein p53)
- TSPAN4 (tetraspanin 4)
- UTP14A (UTP14A small subunit processome component)
- VWA8 (von Willebrand factor A domain containing 8)
- ZNF277 (zinc finger protein 277)
- ZNF589 (zinc finger protein 589)

Decreased expression (56):
- LMNB1 (lamin B1)
- AURKA (aurora kinase A)
- HSPB8 (heat shock protein family B (small) member 8)
- GSTA1 (glutathione S-transferase alpha 1)
- NT5DC2 (5'-nucleotidase domain containing 2)
- PPP1R3C (protein phosphatase 1 regulatory subunit 3C)
- CRABP2 (cellular retinoic acid binding protein 2)
- RCAN1 (regulator of calcineurin 1)
- FGFR3 (fibroblast growth factor receptor 3)
- CXCL6 (C-X-C motif chemokine ligand 6)
- IGFBP2 (insulin like growth factor binding protein 2)
- HYOU1 (hypoxia up-regulated 1)
- AARS1 (alanyl-tRNA synthetase 1)
- SRGN (serglycin)
- RHOB (ras homolog family member B)
- SDF2L1 (stromal cell derived factor 2 like 1)
- ANP32E (acidic nuclear phosphoprotein 32 family member E)
- RIT1 (Ras like without CAAX 1)
- LCP1 (lymphocyte cytosolic protein 1)
- CCNA2 (cyclin A2)
- DHCR24 (24-dehydrocholesterol reductase)
- RGS2 (regulator of G protein signaling 2)
- PFKFB3 (6-phosphofructo-2-kinase/fructose-2,6-biphosphatase 3)
- PARP2 (poly(ADP-ribose) polymerase 2)
- DDIT4 (DNA damage inducible transcript 4)
- BNIP3 (BCL2 interacting protein 3)
- NLRP2 (NLR family pyrin domain containing 2)
- MYLK (myosin light chain kinase)
- HSPA14 (heat shock protein family A (Hsp70) member 14)
- SLC16A3 (solute carrier family 16 member 3)
- PLEK (pleckstrin)
- GINS1 (GINS complex subunit 1)
- IDI1 (isopentenyl-diphosphate delta isomerase 1)
- ACAT2 (acetyl-CoA acetyltransferase 2)
- CALB1 (calbindin 1)
- ALDOC (aldolase, fructose-bisphosphate C)
- PHGDH (phosphoglycerate dehydrogenase)
- BMP4 (bone morphogenetic protein 4)
- NAT1 (N-acetyltransferase 1)
- NRGN (neurogranin)
- ITGAE (integrin subunit alpha E)
- ARG2 (arginase 2)
- MYBL2 (MYB proto-oncogene like 2)
- CA2 (carbonic anhydrase 2)
- CHEK2 (checkpoint kinase 2)
- TSPAN13 (tetraspanin 13)
- UCHL1 (ubiquitin C-terminal hydrolase L1)
- DENND1B (DENN domain containing 1B)
- RRM2 (ribonucleotide reductase regulatory subunit M2)
- MT1E (metallothionein 1E)
- CTSZ (cathepsin Z)
- HMOX1 (heme oxygenase 1)
- LTF (lactotransferrin)
- KRT19 (keratin 19)
- MLLT11 (MLLT11 transcription factor 7 cofactor)
- CDC42 (cell division cycle 42)
